Organism: Homo sapiens
Source: Enrichr library L1000 Kinase and GPCR Perturbations
Set type: genes differentially expressed after knockdown, knockout, mutation or overexpression of the named gene
Resource: https://clue.io/

Up-regulated or higher (300):
SMAD6, LMF1, BAIAP2L2, CDX2, LOC100287590, SYDE1, SNTG2, MSI1, NLGN3, FBXW4, BPESC1, RAB40AL, PACS1, DNASE1L1, LOC100130741, TIGD6, HCRT, OR2W1, DLX4, RAB40A, ADRA1A, NHLH2, TMEM94, GP6, CACNA1G,
AKAP6, TXNRD2, NR5A1, TRPC5, TEF, IVD, B9D2, LINC00474, MAGEB3, FCGR1A, DGKE, RBMY2FP, SOX2, FOXB1, PLA2R1, ADAM22, DMPK, SLC24A1, MYO7B, PPARA, FAM13C, RGS12, SPO11, DDOST, IDUA,
TKFC, SPATA31C2, HCN2, ZNF157, CDY1, ADAMTS20, PRO2012, KCND3, PIK3R2, RARS2, CCDC144A, TBX1, GPER1, SYN3, RHBDL1, NOS3, MROH9, KAT2A, H6PD, CRYBA1, LMOD1, PGK2, IFNA5, FOXL1, DPYSL4,
PSG1, DRD3, INTS3, CCDC25, PPEF2, COL11A1, WNT2B, RAD21L1, MAP2K5, RXFP3, ADGRB2, H2AC15, FLJ11292, TUBG2, UQCRB, LOC729164, RNF17, SEMA3F, MCF2L2, KCNJ13, LINC00588, MXD4, GNAO1, SYCE1L, CABP2,
SLC2A11, IL12RB2, SLC12A4, ASIC3, TRMT44, GTPBP10, MGAT3, REEP2, C1QTNF1, ZNF234, SSTR5, LARGE1, RND2, TAOK2, IL17A, COX6C, GLRA1, CYLC1, MAGEB4, NAGLU, ZNF358, EPHB1, SYF2, EPB41L1, CTIF,
CCDC92, CERNA1, SOX4, RAB9BP1, HEXA, CCS, PHLDB1, ADCY9, ZNF334, LOC100294145, GPR135, SOX12, PCDH11Y, GRM7, PRDM9, LINC01963, MSH3, AP4E1, GRIK5, EGF, ZBP1, ZNF493, PSG4, OR3A2, DELEC1,
SPATA20, MYO15A, CADM4, ANP32A-IT1, NIPAL3, TAS2R9, VPS9D1, VENTXP1, BOK, TECTA, FAM3A, RPL37, OR10H2, SLC38A12, ADAR, GNAT3, SPACA1, TP53BP1, MLNR, ZSWIM8, BPNT1, CNGB1, ERC2-IT1, PDK2, HCRTR1,
PSG7, LDHAL6B, SPAM1, MYL9, FBXO4, RNLS, DTNA, NIN, LFNG, GP5, DYRK1B, CFTR, ZBTB33, KCNK13, ZNF471, HEXA-AS1, PEX16, RAVER2, GRIK4, USP49, RGR, RPLP1, ATXN2L, FABP2, LRRC3,
ATP2B3, FAM149B1, LZTR1, IFT38, ETV3, PIWIL1, TNP2, RPL7, SEMA3D, IDH3G, HS3ST3B1, GRM1, TLL2, ZIC4, PBXIP1, ASCL2, PODXL2, GPR85, NDUFAF5, VHL, PTH, ADCY6, USP22, TP53AIP1, LPCAT4,
MEGF8, CHRNA4, PIGQ, GLRA3, OS9, RPS15, DST, ATRX, LPAR2, MRM1, LATS1, WSCD2, APPBP2, ST6GALNAC2, NR2E3, GPR68, AGGF1, P2RX3, SLC25A30, MR1, DENND2A, NISCH, LOC1720, TRMT9B, SPATA31F2P,
ZNF205-AS1, TCL6, MED14, DNAJC28, CFAP43, LIMS2, HPS1, SETDB1, PKD1, CFAP68, C5AR2, TMEM238L, ELOA2, ZNF446, MYL5, PPY2P, JAK3, PTEN, DELE1, ACOXL, NENF, SCIN, CCDC106, GRIP1, FN3K,
LIMK2, TAPBP, BTF3P11, LY6G6E, ZNF613, EXOC7, ZMYM4, PCDHA2, TP53TG1, TP63, OR7C1, LOC257152, ASPHD1, MCF2, LOC100287483, PAOX, PNLIPRP2, NAA40, OR2F1, WRNIP1, ANKRD53, PCDH11X, RGS9, RPS19, NPHP1

Down-regulated or lower (300):
GLRX3, KRT37, CHRM4, GMEB1, GRB10, ABCG4, SNTB2, MED7, MOSPD2, MPHOSPH6, MBD4, VWA7, MED31, RDH8, SSTR4, RAMP3, CCZ1, NSD3, DDX28, TNFSF11, LIMK1, BCAP29, PKN2, IGHG1, TNFRSF9,
RHEB, TMF1, RCOR1, SEC22A, MOB4, PSMC3IP, RPAIN, AOC2, APBA1, LOC100129648, CGGBP1, TUBA4B, ZNF143, GADD45GIP1, MASP2, C11orf16, COA7, CASR, RNF24, SCAND2P, PART1, NFKB2, POLR3F, NR1I3, MUC8,
TRAF2, ARF4, CAMK2A, RALA, KHDRBS1, DISC1, PPP1R2, CCDC177, DLGAP2, ANKMY1, PCDHGA9, RPS15A, IL1RAPL2, DRD5, GJA8, DRICH1, PRR34, TRMO, DNAAF8, CYP2D6, SEC24D, FANCA, NDUFAF1, GPR31, KLF12,
TRAPPC10, OR7A17, GRK2, TUBA8, NUP88, C8B, KRT84, TPSD1, CDK2, NR2F6, RNF185, OR1D2, NRF1, ZSWIM1, OR10J1, KCNC4, NR6A1, CEP72, KCNQ3, NCBP1, TIAM2, SPATA2, LUZP4, KRTAP5-8, TAS2R13,
HOXC5, HAS2, KISS1, TEX28, LOXL3, LGALS13, ZCCHC4, CLTA, FGF23, RAB14, EXOSC2, SSTR1, RRP7A, DCLRE1B, MAT2A, NFX1, CFAP74, WNT16, SNX29, UBE3A, RPLP0, CRHR2, TNFRSF21, KIAA0509, OR52A1,
RPS24, BTNL2, DUSP12, ANAPC10, VAPB, ANGPT4, CTCF, ATXN8OS, FSTL4, SENP5, RHO, C2CD2L, GGTLC2, ATAD5, UCHL5, GABPB1, PROP1, CCR4, FIRRM, ACTL7A, ODAD2, ABCB11, EEF1AKMT2, CFAP45, LONRF3,
TLE1, TTI2, KIF5A, RSU1, CST8, RPS6, KLHL18, CCL16, CHRNE, MAP2K1, ZFR2, DOK3, HTR5A, GABRQ, TESPA1, MAPKAPK5-AS1, CENPO, OR11A1, FOXN1, IGHMBP2, MAP3K10, CSTF1, NAA35, IBA57, LOC100131532,
GTF2A2, APOL5, KLF15, SLC8A2, OXCT2, ARR3, STAM2, PAXBP1, FEV, COQ3, IPPK, FOSL1, RASGRF1, KPNA4, SART3, SLC22A14, KRT38, PUF60, CTNNA3, PUM2, PSMB1, IFNA17, PPIL2, LDHB, SAP130,
OR6A2, FRAS1, MTNR1B, SLC66A3, ACRV1, NEUROD4, ERCC4, KMT2D, KCNAB3, IFNA21, DIDO1, RPL27, KRT36, CCDC134, EIF4EBP1, ZNF671, NECAB2, AFG2B, GPR3, PWP1, EPS15L1, GLRA2, ACOT8, DRG1, PDS5A,
RPL9, DGCR5, TRMT2A, GEMIN7, MAPK8, KIR3DX1, RIF1, SMIM8, UBE2K, GRIN1, SLC30A3, KCNG1, NCR1, RAB28, OR10H3, FOXA2, RPS13, ULK4, C10orf88, SNRPA1, HUS1, CUL3, OR1G1, RBM12, KRT83,
ART1, GAS8-AS1, PRY, LOC100505870, MNAT1, BNIP1, DUS2, LINC01711, ABI3BP, CHAT, OR12D3, C14ORF56, VPS53, MARCHF7, IL11, TRIP11, NEU3, SUPT20H, HAND2, NAA50, CDKN2D, LZTS1, G3BP1, RFWD3, KLHL7,
RPL24, ABRAXAS2, ASCL3, CINP, HERC3, GMEB2, KIR2DL1, TTLL4, CD40LG, RGSL1, WNT6, TTC4, MRPS22, AVL9, MED27, RPL18, ZNF507, MLLT10, CCKAR, ABHD5, CEACAM3, IL21, NCAPH2, CTLA4, WDR62

Gene set: BRAF knockdown 96h A375
